GSE109140 0 V 3 VALPROIC ACID HUMAN
Homo sapiens, Enrichr library RummaGEO DrugPerturbations 2025

Study: GSE109140
Set type: genes differentially expressed after treatment with a drug or compound
Resource: https://rummageo.com/

Up-regulated or higher (1555):
SH2D3C, MSRB3, PHYHIP, RTN2, C14orf132, SRSF12, NRAS, NKAP, WNT11, F2RL1, UNC5B, HMX3, ZNF699, NUAK2, DOC2A, PCCA, CSF1, CAVIN4, MCHR1, KCNMB4, ARL8B, JPH4, CD81, SSTR2, LRRC75A,
APLP1, NIPAL1, CELF4, RAB9B, TSPAN13, FZD1, C11orf96, TIFA, CACNB1, CCDC92B, HSPA14, NRIP3, PODXL, NPTX1, PAG1, CDKL2, EFHD1, ST3GAL5, DAPK2, TMSB4X, SV2A, OTULINL, GLRX2, SELENOS, LMX1B,
GRAMD1C, SYNGR1, ZFR2, CYTL1, MANF, PRRX2, ABLIM3, ASPHD2, TMTC2, RAB3D, SNAI3, TMEM41B, CNNM1, IFI27L2, METRN, SOAT1, RTN4R, DHDH, SEMA6A, FNDC11, DUSP28, TTYH2, TMEM169, LAPTM5, MIDEAS,
RNF24, SLC35D4, LGALS3, WNT2B, MAF, YPEL4, PHLDA2, ONECUT3, DLX4, RUNDC3B, NXPH3, ANTXR2, GJB3, GRB14, TRIB2, MAMLD1, RNF138, ATRNL1, TMEM63B, NYNRIN, CLEC5A, CNN1, NCAM1, NUMBL, MAPT,
AGAP2, RIPK3, YOD1, DYRK3, IRF5, TEC, BICDL2, KAT2B, HMX2, S100A10, TSPAN17, TUBA4B, SEPTIN6, STIM2, TULP3, S100A3, CALR, ICAM5, AIDA, MORN5, UAP1L1, MICAL2, FCHO1, KIF5A, SMIM29,
REEP2, PRRT4, NPAS1, PIP4K2C, TBX10, C2CD2L, NR3C2, TMEM50B, CACNA1G, NIPAL3, LILRA4, A4GALT, LRFN1, B3GNT9, HOXD9, OLFML2A, GJD3, NOD2, PFKP, TMEM52, FAM78A, KLHDC7B, SLC25A22, ONECUT2, SLC36A1,
ARX, CCL20, ARHGAP9, SGMS2, CSDC2, KCTD17, CCDC112, FGD5, CAVIN1, CASKIN1, DLL3, JCAD, MAP7D1, OSBPL3, CDH24, SLC38A9, JAM3, ENTPD7, PGM2L1, GBX2, GPSM1, GXYLT2, HEXB, DGKA, FGF17,
ASAH1, ADGRL1, TSPAN15, MFHAS1, CSGALNACT2, TMEM74, BTG3, SPDEF, PEX3, NPHS1, CRACD, PRX, GLB1L2, SMPDL3B, NR5A2, SERPINB9, DNAJB5, SEC61A2, ANKRD6, SLC17A5, RCOR2, SCYL2, TRPV3, ARHGAP32, MAP1LC3B2,
PER1, SEC24D, ZNF385A, ERP44, LLGL1, BBS12, CDK5, SP140, PDIA2, FBXO32, GPR88, C1QTNF4, SLC17A7, RASGRP2, UPP1, GLIS3, ATG3, SNPH, GLIPR2, TRIM38, GPR155, DAGLB, CCDC71L, SDC3, CAPNS2,
SH2D3A, SLC16A7, FOXD3, CNPY4, TMEM243, COL8A2, FAM133A, CRYM, PDZD7, MTFR1, ASPNAT, CD52, EID1, DLX3, PPP2R5B, B4GALNT1, FOXL2, CCR1, PRTN3, TSLP, SLAIN1, AHI1, SYT12, RAP2A, SASH3,
DNAJC1, DOC2B, MOSPD1, HID1, FRG1, CFAP57, KIAA1549L, B3GNT7, ESRP1, KIF17, METAP1, STBD1, PIWIL2, FAM167A, RIPK2, FZD9, ABRACL, PRKCH, SLC27A2, SH3BP5, NDRG4, LGALS1, TTLL11, NFE2L3, TMOD2,
RHBDF1, SCLY, SLC45A1, LDAF1, SH3BGRL3, AQP6, APBB1, TNFSF9, ZNF184, EPHB6, ARG2, ARHGAP44, CYP2S1, TRPV4, EIF5A2, MITF, MCUR1, FYN, CA2, CFAP251, FRK, UBQLNL, KIF20B, PNMA8A, CD79B,
MXD1, EPHB3, CEP97, ARL6, STX3, ELOVL3, TLE2, SH3PXD2B, L3MBTL3, DCAF5, NAV2, CRIP2, GRM8, GAREM2, RBPMS2, CIB2, SLC22A17, MLLT11, RAB6B, GFY, CD19, SIRT2, SDF2L1, PNKD, PPP1R16B,
SHISA4, SLC44A2, KCNK13, CAPN8, PIKFYVE, TNNT1, WNT1, PAQR5, TTC14, ARFGEF3, MFAP3L, SLC9A7, MAFK, IGSF3, KLHL24, RRAGD, KIF5C, AGPAT4, NSG1, OPTN, PMEL, MAP1LC3B, SH2D7, BRSK1, PLCL1,
ARHGAP39, RAC2, VCL, RFK, EVA1C, RUNX3, PLA1A, SELENOK, ZNF165, TNF, NFS1, GREB1L, RAB30, CEND1, ITGA3, DCHS1, ATP7A, NCMAP, AFF1, RAB39B, CLDN6, C1orf21, GLS2, HOXC6, ANOS1,
DNAJA4, RHOV, KIF16B, LYSMD3, CRB2, MFSD6, MMP19, DPF3, ASB12, UNC13A, MAPRE3, HOXB7, SERPINI1, BACH2, FGF21, ATF6, TYW1B, DNAJB4, WFDC2, SERTAD2, MCFD2, CALCRL, NKAIN4, CCNE1, SGPP1,
PCP4L1, PTPRJ, DOK3, HJV, ACHE, ADRA1A, DCLK3, EPB41L1, LITAF, HOXD10, PNPLA8, MAP1B, SLC2A13, AREG, ABCB9, NKPD1, RAB3B, CFAP36, ZDHHC11B, CCDC88B, VEGFC, CCDC136, HAPLN3, ZNF280A, KLF4,
GFOD1, ABCG4, TCF7, RASL10A, ARNT2, TLL2, GNS, ABCG1, RPRM, DEGS1, VANGL2, S1PR2, STOX2, ANKRD42, RHOQ, DACH1, GIPR, SULT2B1, ESPNL, PON1, BIK, H3C7, CDKN2D, NRGN, EML1,
OBSCN, LTBP4, RASSF3, RRAS, CYLD, ANKRD27, TMEM205, STIMATE, JAKMIP3, CCNYL1, AQP7, GMPPB, TAAR6, MAPK8IP1, GFPT1, FUT8, MSANTD3-TMEFF1, GALNT10, CCND2, PPM1N, STX2, CDK14, SPMAP2L, RAI2, SLC27A6,
DNAL1, LYN, CDC6, DNAJC3, NMU, POU4F1, KIAA0040, CXXC4, SLC9A5, KIF3A, CD3D, RNF14, FGF13, ERN1, DACT3, SSTR1, TMEM255A, EIF2AK3, GNG12, PDE4DIP, KLC3, PLCD1, CACNG4, NOTCH2NLB, SLC38A7,
TPBG, TIGAR, C9orf152, DERL1, KNDC1, CKMT1B, POPDC1, LRP5, OAS2, CDC42BPG, C2CD4C, IFT22, GFPT2, HDIP1, CTBP2, GRK4, SLC19A3, TMEM151B, ITGA2B, IL3RA, KIAA0513, SNCB, NFATC4, ENAH, CCDC74B,
KLF12, DLX2, AFAP1, SLC9A1, DTNA, TTL, GPR157, ZNG1C, TTLL7, AGR2, ANKRD13B, GAS6, ARSH, ATP1B2, TMED2, SIRAL1, SATB1, SYPL2, CTXN1, IFITM1, PIP4P2, SURF2, PROCR, SHC1, SAMD11,
RUNX2, ATP1A3, SYT7, FKBP7, CDH22, HCST, C6orf132, HBEGF, KIDINS220, LRRC73, PAPSS2, FAM124A, REPS2, SDC4, KDM1B, INA, PELI2, THAP2, CACNA1H, CPNE8, DLGAP3, FOXO6, LINGO1, S100A4, SMCO4,
BMP8B, ADCY8, CORO2A, SLC18A3, SLC25A44, CORO7-PAM16, AP1S3, KCNH8, FKBP1C, SGTB, DGCR6L, DISC1, PSMB9, WSCD1, GMPR, ADCK2, PRKAR2B, NKD1, ELL3, DNAH17, SULF2, ACBD7, MYZAP, FAXC, CREB3L4,
OXCT2, RAPH1, WDR49, SIRPA, CILP2, DISP2, TMCC2, DNAJB9, NOTCH1, WNT7B, DPYSL4, TLE4, BEX2, SLC7A10, RTBDN, MEIS3, OSBPL5, RPS6KA5, MYH11, TUBB4A, DLX1, RAB3IL1, ANO10, C9orf72, SHH,
TMEM145, LAYN, ZCCHC12, PPARGC1B, NPR1, MCTP1, FOXC1, CRELD1, CDR2, PKIA, ALKAL1, PPY, FSCN1, THEMIS2, PKN1, IQCJ-SCHIP1, PAX6, FZD2, BMAL1, FBXL16, SLC39A8, NIBAN1, SYN1, SEL1L, CAMK1D,
NEURL1, LRRC49, GMNC, TENT5C, SHISA8, TINAGL1, TAGLN2, UMAD1, SLC6A12, RGS9BP, JAG2, DUSP4, ARHGAP6, RAPGEF2, ETV7, PGF, EPHX4, KIFC2, IRF8, TMEM63C, PURG, HPCAL1, SEMA4D, PPP1R1B, SYNGAP1,
HSPA5, TBC1D10A, TXNDC8, SP8, TNNT2, SH3RF2, RAMP1, DKK3, QPCT, NR4A2, ATP6V0A4, EPOP, CREB3L2, MYO1E, TPPP, KCNC1, CARMIL3, EFR3B, CFH, TTC39A, SRXN1, GLCCI1, FADS6, TUBB2B, ING3,
GALNT15, CEACAM21, ANKRD34B, IRS2, TPPP3, SLC2A4, OLAH, PIM2, SLC7A8, ARRDC2, TBC1D30, ZMIZ2, GPR137, NUCB2, VASH1, CDON, RAB3A, TMEM151A, GRIN3B, SLC30A3, RTN4RL2, PPFIA3, SNN, CDHR2, PAIP2B,
FAM135A, CEP19, PRRT2, HOXC13, SLC25A27, MPV17L2, MAP3K20, HERC5, CORO6, NECAB1, P2RY2, KIF21B, RAB31, CIBAR1, AK1, MANSC1, FAM3C, IQSEC2, GDE1, ANKRD37, SEPTIN5, TAC3, NPPC, BTN2A2, SLCO5A1,
SPNS2, MTDH, TENT5B, ARHGAP10, COL6A2, PEAR1, LRRC8C, RCAN1, SCGB2A1, AMHR2, FIGNL2, DNM1, DDHD1, SLC41A1, ASMTL, LURAP1L, RNF150, MUC13, RNF157, EDEM1, EDIL3, CERS6, CAMKV, IDS, GABBR1,
HRK, RUNDC3A, ABHD3, NANOS2, HYCC2, ITPR3, LYPD4, FNDC5, RILPL2, TANC2, LCA5, GLRX, CDC50B, KCNJ10, HSP90B1, WIPF3, ANKRD44, PPM1L, HEY2, KCNN1, ZNF22, ANKRD29, HOXA11, ATP6V1C2, RMC1,
MFAP2, PDIA6, NXPH4, OTUD7A, DPYSL5, ADA, LURAP1, MIA3, MTMR11, BDNF, KCNS3, KIRREL2, MMP2, CSRP2, STAC2, CA7, GPR161, ATP1B3, CHST6, NLRC4, BLVRB, ARHGAP23, GLI3, OLFML2B, MN1,
TTC17, ATP6V0B, KIF1A, CLDN4, NR2E1, CYP4F22, NFATC1, WIPI1, SMARCD3, TBCCD1, ERO1B, CREB5, TCF7L1, CD274, CRABP2, SCN2A, SPINT1, OVOL1, ITIH5, MAML3, PLPPR3, NICOL1, RGS17, OLFM2, PPM1E,
APOO, DEGS2, EGR3, RELT, MPPED1, CAMK2N2, SYP, RASA4, ZDHHC11, CHEK2, GIPC3, SVIP, MKLN1, DSTN, TSPO, SLC4A11, CELSR1, GCNT3, DPH3, FZD7, CCDC74A, IL20, PDE4C, PPP2R3A, AUTS2,
PCDHB8, TIMP2, LYNX1, ADAM22, GOLGA7, PPM1J, SLC2A3, CEP112, ISG15, POU3F2, RBMS2, CYP1A1, SPIRE1, KCNC4, TMC8, LHX1, CCDC181, ARRB1, BRSK2, HS2ST1, RTL5, OSBPL6, ADGRG1, ATP6V1D, S1PR5,
DZANK1, TNIK, SERPINB8, GPR137C, EOMES, CDA, GGH, CEP85L, RAB17, CHRNA3, CBFB, ADGRB2, NOVA1, CHSY1, GMFG, AAK1, DNAAF11, HECA, NRP2, PSPN, FAM107B, SH2B2, UPRT, LAMC3, CACNB4,
MAP4K2, NOG, EEIG2, CNN2, SAMD5, DDN, CYSTM1, HOXC9, ZFYVE28, ADAMTS4, FMNL1, PRSS12, ITGA5, MT1F, SRRM3, GPSM3, SYVN1, PCDHB7, GLI1, TRIM9, OSTM1, WARS1, GOLGA8H, CLTB, XYLT1,
RORA, LAMP3, NRG2, WNT5B, PLTP, ADGRA2, IFI30, LRP12, MPP2, RHOD, BAIAP3, KIF3C, GAS2L1, DNAJC6, ARID3C, RHOC, PLPP6, HBA1, GPSM2, BMP8A, SYNGR3, RAB29, FKBP14, NEMP1, MATK,
CLIP4, AMOTL1, PPP1R15A, TMEM158, KREMEN1, RFX2, SLC2A1, TTC9, SLC25A23, TBC1D31, ACOT9, DPEP2NB, FYTTD1, CACYBP, BIN1, FBLN5, PCDH1, MEIKIN, ZDHHC6, SELENOM, SLC8A2, ALK, ITPR1, IL2RB, C3orf52,
CHRNA5, MAN1C1, CITED1, BBS5, SLC41A2, CLIP2, SLC7A7, ILDR2, CDK2AP2, GCNT1, CD24, PRR35, TMTC1, LHX6, MYO15B, AQP3, TNNI3, MID2, AZGP1, RAB33A, UBXN10, EPOR, PLA2G12A, PHF7, DNAJB11,
BRINP3, UNC45B, MCOLN1, TNFAIP2, B4GALNT3, PTGR1, PREX1, MICB, CD82, DNAAF3, ULBP3, PARP8, MAP7, SLC35B1, SAMD4B, ARL3, CCDC148, HOXA10, STMN4, SFMBT2, NOTCH3, LOXL3, OTOP3, CDC42EP5, CDO1,
SOX2, CBFA2T3, EIF4E3, ARAP3, BIRC7, CHST11, RNF130, STK17B, ABCC4, TBXA2R, C15orf62, ELF4, MEGF9, RAET1G, ANXA6, ARL15, AMZ1, FBXL2, PRPH2, ZBTB46, BTN1A1, S100A11, PHF21B, FMOD, SP6,
FHDC1, FBXO33, AKR1B1, SRL, RASSF2, MICOS10-NBL1, UBE2E2, GAL3ST4, FSD1, GNAO1, SEPTIN4, AMOT, RIMS3, CEMIP2, ELOVL4, DOCK11, CYP39A1, IP6K3, CMC2, CACNB3, NKD2, INHBB, NFE2L1, JAZF1, SBK1,
ABCA3, MTMR4, SNX16, SLIRP, SRPX, ASIC2, C1QL4, ALDH1A3, CYB5R1, RNFT2, ZHX3, DAAM2, BCAS4, GFRA3, PTX4, SNCG, NRCAM, LARP6, HSPB8, ZDHHC22, TRANK1, SPTSSB, SLC6A16, DYNLT3, PDCD1,
SLC45A3, SNTA1, OAT, FBXL15, INKA2, SALL4, BEX5, CCP110, SPRED3, LEF1, NANOS3, FOXP2, ZAP70, SCGB1D1, SERAC1, BSPRY, LPIN1, CYB561, CD109, DOK7, ENO2, COMP, SPMIP8, TSPAN5, EPB41L4B,
PHOSPHO1, NXPE3, SLC33A1, HYOU1, RHBDL3, GPC2, TMEM87B, MCEMP1, SARAF, SEC14L2, CFAP46, EFNA3, KREMEN2, INPP5F, PRRG1, RTN4, CYBRD1, ERC2, ADAM11, RARG, TNNC2, PRKCE, ST6GALNAC3, RASD2, SPTBN4,
FAM167B, TMED8, EFNB2, LPCAT2, RBM47, EFHC2, SYNPO, KPNA7, PALLD, CARMIL1, APBB3, NES, STARD8, RAB3IP, GPR153, PPP1R9B, CSRP1, LETM2, PRR29, CAPN11, KLKB1, SH3BP1, FAM229B, CCSER2, ELMOD1,
IQCE, ADGRA1, HSPA12A, MYO7A, BICC1, LOX, ADAMTSL5, SETD7, EFHC1, KCNJ11, RRAGC, PRXL2A, GCNT2, ITGA7, CALM1, DIPK1B, SLIT2, CARD19, ANO8, SAP30, B3GALT1, GDF11, FLVCR2, FSTL3, SYT5,
ICAM2, LYPD6B, HERPUD1, GPRIN1, N4BP3, FOXF1, CNIH2, ITGA2, PLXNA3, SLC5A3, VASP, NEURL1B, KIF3B, CCNO, SLC4A3, DSEL, GNAZ, HES7, LYPD3, PARP6, WNT10B, FOXD1, TGFB3, OAS1, DPYSL2,
TPMT, RBP7, INPP5K, GPR137B, SH3RF3, ATP2A2, DUSP15, STON2, BCO2, PIP4K2A, HCN2, FUT3, PTPN3, TMOD1, MUC3B, BCL11B, DNER, PRKAG2, PITPNC1, TMEM107, GREM1, SMTNL2, OSBPL2, ADORA1, CCND3,
FBLIM1, CELF3, CCDC40, CASZ1, ACAP2, PROM1, MAGT1, HOXA7, GPR62, SNAI1, PHTF1, ESAM, VWA5B2, ARL8A, MLF1, MMP17, VSIR, ANKRD40CL, MFGE8, PLEKHH2, ARHGEF2, COL16A1, MATCAP2, C12orf75, RASA3,
STX11, HR, FMNL3, SLC37A1, PITX3, UCHL1, PSTPIP2, CAPN5, OVOL2, ATP8B3, LGALS12, DDR1, MFSD2A, CDYL2, GFM2, SPATA6, LYSMD2, BAD, GJB2, SYNE1, MAPK11, TAC4, C8orf88, SESN3, SEPTIN3,
ACSL1, WDR47, SNX2, FZR1, STXBP1, RXFP4, ZCCHC18, GALNT18, ITGA10, KCTD11, DIXDC1, SPTB, ATOSB, TMED7-TICAM2, CREB3L1, PGCKA1, TCEAL9, PLPPR2, DLL1, SYT17, SGK3, CCDC28B, KLHL29, TBX1, SH3GLB1,
LIPH, GPRC5B, CCDC167, GOLIM4, CDC42EP3, LRRIQ4, LYST, LGALS9, GALNT17, LRRC59, PLCXD2, TBX21, SLC35E4, TMEM200A, KCNJ4, TEX19, MCTP2, AKT3, SLC16A2, IL1R2, RENBP, GABRB1, F2R, BMPER, PTGES,
MYO6, GPR3, PIANP, CPNE5, ART5, PPP1R18, GNAI1, RRAD, MAFA, METRNL, PIK3R3, ATP6V0A1, JAG1, SULT4A1, MOB3B, GRIN2D, ZNF35, FAM89A, BHMT, TBPL1, MBOAT2, PDZD4, DUSP2, SH2D5, ZIC2,
NLGN3, NBEA, ZFAND5, CGN, RBM11, CD9, CHD6, FAM171A2, CTNNAL1, VDR, APOL4, SLC2A12, PITPNM1, ELOVL7, SAMD14, EFNB3, RASA4B, USP6NL, LRP2, ODAD3, ATP10D, PFKFB2, PDLIM4, CDC14A, CCDC198,
PORCN, SPX, CA4, GPR176, STON1, CAV1, LAMP2, TSPAN33, FAM227A, EBF4, STXBP4, INPP5J, MFSD12, UBL4A, SNRNP48, MAGEH1, FAM110C, USB1, NYAP1, DIRAS1, TRIM7, SRGAP2C, SFTPC, LCK, EEF1A2,
BORCS5, IL17RB, KCNH3, MED12L, ACVR1C, DNAAF1, KATNA1, BMP6, STRBP, RALGAPA2, MCAM, RIMKLB, PTGS1, RAPGEF3, MAN1A2, DTX4, PCDHB6, CAMKK1, GPR4, IFT57, LZTS3, ATP6V0D1, EGFL7, KRT17, NR4A3,
ITPRIP, PDIA4, SPAG1, SSBP2, TDRD6, TIMM17A, ABHD6, NKX1-2, CRISPLD2, SMIM13, TAFA4, CRELD2, BMERB1, CYP26B1, WNT9B, CCR6, CECR2, ATG4A, TMEM25, PALD1, PTPDC1, PARM1, PHTF2, DENND2C, HAP1,
SLC38A12, GPD1L, THAP10, COX6B2, TTC13, DHX40, ARHGAP26, TMED7, CHN1, DOCK9, MYL12A, SHOX2, ZNF75A, SPATA31A1, BBS9, CHRM4, AFAP1L1, EHBP1L1, PLXNB3, MMP9, TRIM62, INSM1, HKDC1, SLCO3A1, HVCN1,
CDR2L, C9orf78, ABLIM1, SIPA1L2, SH3RF1, C2orf78, IFI6, ARHGAP45, KANK3, FAM234B, IGFBPL1, SFXN3, DGKE, ABCB1, CGB7, C1QL1, CORO1A, LGI3, KBTBD8, PRKD1, XCR1, DUSP5, EPHB2, KCNH2, CALY,
PLCG2, SEMA4A, PPP1R3B, PIGH, DENND6B

Down-regulated or lower (1508):
ZC3H7B, PHC2, LAMTOR1, SRD5A3, CPB2, SNAPC5, SLC6A9, CIAPIN1, CFLAR, PRMT7, MASP2, NIF3L1, ARL2BP, PLEKHG4, ZCCHC9, KIFBP, WFIKKN1, SULT1A3, MRTO4, PLEKHH1, SGSH, KLHL12, FABP1, SLC25A11, FEZ2,
SARDH, HAAO, AMT, TYSND1, PSPC1, FBXL4, ACSF3, POGLUT3, ECPAS, FAM219B, TIMCC, NEDD4L, GATD3, MRPL30, TGDS, LRIG3, KBTBD7, IDI1, AGMAT, ITIH3, CRIP3, HGSNAT, USP20, PRRC2B, LANCL2,
DRC7, SULT1E1, TRMT2A, ST3GAL3, BLTP3A, MCM7, ZSWIM7, MSRB2, PKP3, MRPL24, HOOK2, CPSF2, BEST4, CAB39L, LCE2C, PGGHG, RAD23A, PHF11, DLG5, RAD51AP1, ACADS, PRR3, COPG2, ID1, GPANK1,
NME4, PIGZ, MRPS7, CTC1, SMUG1, MCCC2, ANGEL2, NUBP2, MLKL, DRC8, SUMO2, IGSF23, GYG1, DCDC2, PET117, ZMAT2, CHD1L, FBXO17, C8A, H1-0, HPX, EARS2, PDPK1, ITIH1, TDP1,
DNAJC17, P3H4, OVCA2, SPAG7, BPHL, PSMG4, HOXD1, HMGB2, GPR19, PRDM11, MAB21L4, OBSL1, TMEM268, SLC35E2B, HGD, IFIT3, CCNDBP1, CBX5, IARS1, ASPSCR1, PER3, TECPR2, G6PC3, TANGO6, SARS2,
MEPCE, ANAPC16, GIT2, GGA3, SSH3, ANKRD13A, GTF2H2C_2, MOCOS, MOCS1, MRS2, RIOX1, OPLAH, RBMS1, PNPLA3, SEC16B, NDUFV3, MCM6, LIME1, POLL, CTXND1, HNRNPD, PEG10, ELP3, MMD, FA2H,
TAB1, NDUFAF3, CPLX2, HDDC2, MAT1A, MAVS, FAAP100, L3MBTL2, SERPINF2, THNSL1, RMI2, C3, AXL, CYP11A1, AASDHPPT, SELENBP1, TMEM150A, FGGY, TMPRSS6, ARSG, MRPL37, MTR, BTN3A3, SRMS, SMC1A,
UBAC2, TAMM41, RECQL5, QPRT, SLC29A2, SPATA21, SNORC, PPP1R3C, NUDT13, F7, HDDC3, DDX39B, ACSL4, RIPK1, URM1, FOXJ1, SOD2, PCBD2, ZCWPW1, CD4, TPM2, PUS7, TTC31, SALL2, TMX4,
TUBGCP5, CZIB, TK2, RNF213, XRCC3, TNPO3, PLG, ARL4D, WNK2, ZNF333, KAT6B, ZBTB3, AVPI1, NFYC, IMPA2, MRAP2, ANKAR, CFAP126, MYL5, CARD8, SMARCE1, EXOSC7, ZNF76, PLD6, PSD4,
NAT10, RUMY1, C15orf40, ACAA2, CTBP1, CUL9, LZIC, NEURL2, APOL2, ITPA, TSEN15, GTF2H3, MPDU1, JAML, AP4S1, ZNF18, ZNF875, LMF1, CYP2W1, RAB43, TMEM86B, DYNLL1, EVC, ABCC6, XYLT2,
UNKL, ANG, GTF2I, DQX1, MEST, SGK1, FBXW4, ORAI3, PARP4, EMG1, PFKL, ZNF786, PRIM1, PTPRF, PHF19, NNT, MYLK, MIMS2, GPD1, DMAC1, RPRD2, RCC1L, CHST10, HGFAC, HEATR4,
FKBP9, VPS36, CSGALNACT1, DECR2, APOC3, AIFM3, CDC42EP1, PCSK6, SAA2-SAA4, SLC13A3, ZFP62, B4GALT2, IRX3, DNAJB12, LAS1L, H6PD, IVD, NME3, KNOP1, SPC24, TYMS, ETV4, VSIG10L, SLC20A1, ZNF589,
RABEPK, NHLRC1, SPRYD4, DHRS3, RAB11FIP4, SMIM20, IGFLR1, CUEDC2, MPHOSPH9, AJUBA, TMEM222, ACAD9, MRPL41, PTGR3, MC1R, ACSF2, TMEM203, TMPRSS3, SMYD4, G6PC1, GTF3C6, LRRC24, XYLB, SYNE4, ADH7,
PHF8, CLYBL, TRPV1, EFEMP2, CTPS2, MYO5C, PPIL2, NT5C, MACROD1, D2HGDH, GDAP1L1, TMEM140, AIMP2, SH3YL1, PIGO, GNL3L, TNNI2, ZNF783, C20orf204, LRRC8D, GSAP, LTBP3, ZNF777, RUSF1, ERBB3,
ATG7, ELMO2, MRM1, GTF2IRD2B, AVEN, ANGEL1, MAT2A, PRR15L, MMP24OS, GOSR1, COA3, COQ2, PCCB, UROC1, TM9SF4, KBTBD6, MED22, FMO5, GPATCH4, ZNF696, CRYL1, DUS3L, SUOX, HEPACAM, FST,
THBS4, NUDT15, KNSTRN, LCN12, SCAF8, BBS2, VTI1B, ZSWIM3, COL9A2, CCL16, EGFL8, ELP6, NPPC, GREB1, HINT2, FBXO4, CHAMP1, CCNP, VPS9D1, ATPAF1, TBC1D9B, TNRC18, ABCG8, PYURF, UBD,
SIRT5, PYM1, DHRS4, SLC2A2, C1orf74, SLC22A10, KLHDC7A, CORO7-PAM16, AK3, TSTD2, TMEM129, PTPN18, NUDT6, SLC6A11, LMNB1, PTPRH, MYBBP1A, SLC35H1, ADPRS, NADK2, TXNRD2, COQ9, PRUNE1, TMEM250, PARL,
ARFGEF2, HEMK1, MTLN, TXNRD3, LPCAT1, TUBA1B, KIF15, BID, ALDH16A1, DTYMK, DTD1, DKC1, SLC35D1, CDPF1, RNF151, SPATA20, ZKSCAN1, NIT1, TMEM116, AFG1L, BANF1, PM20D2, HNRNPUL1, MRPL20, DMGDH,
SPDYE12, CHAC1, CACFD1, ARHGEF17, FSAF1, UBIAD1, PSMD7, APOBEC3C, KANSL2, TUT1, RABL2B, PEX26, PAQR7, CPNE2, BRPF3, CIDEB, HMGXB4, PAQR9, SERPINH1, RPP25L, SLC2A14, LIPT2, DNAJC19, SMOX, PALMD,
ATXN10, SURF6, C4B_2, KRABD2, SLC29A4, TBL2, ERMARD, FAN1, TRIM10, MRPL12, POMGNT1, CCDC183, DHRSX, ACTR3B, CMTM7, AKAP7, PRPSAP2, GRID1, PRR12, DDIT4, LARP7, FKRP, MAGOHB, ZNF319, ALG8,
RGN, DHFR, ABCB10, AAAS, SMG5, GTPBP10, FGA, INTS14, AIFM2, ALDH1L1, BORCS7, ENPP3, TACO1, SLC29A3, ACAD10, OXER1, GPAM, SERPING1, MAU2, BAG2, DNMT3A, DUSP28, NECAB3, SOAT2, TMEM121,
TNS2, SSTR5, MOV10, LACTBL1, POLR3GL, PYGL, PDPR, NDST2, VPS25, APOH, GOLGA1, PRODH2, TADA2A, LIMD2, LYSMD1, MTG2, CTNNBIP1, AMDHD1, HEG1, HPR, SLC25A20, RMDN1, ENOX2, FLOT2, CDC25A,
CES3, UNC119B, PKLR, ACACA, MACROH2A2, GALK1, PCSK9, LRRC75B, XXYLT1, MRPS26, DNAJC16, PAFAH2, ARHGAP1, GOSR2, HMBS, NAIF1, CARD9, NAGS, GLYCTK, PTPN9, DDI2, ASPDH, AP3S2, GANC, OGG1,
APOA5, EPDR1, RBFA, ATP6V0E2, CRTAC1, TFR2, GAMT, CPT2, BDH1, SERPINA3, SCARA3, DNPH1, CASD1, NCKIPSD, NIPSNAP2, BRD9, SERPINA7, FUT4, ACTMAP, SMAD9, ZKSCAN2, ELP4, METTL8, MRPL9, ACOX2,
MRPL58, NHSL3, LPAR6, DOCK1, KDM8, C4A, MTERF4, SCRN2, ZNF517, COX19, POLDIP2, ZBTB12, PRKAG1, MORN4, PPP1R11, CLTCL1, SQOR, R3HDM2, NEK8, RIN3, ACOT1, SLC5A9, IAH1, FASTK, PHYKPL,
ACBD4, MTRR, CGREF1, ASAH2B, KNG1, IMMP2L, ANXA4, CPT1B, FAM171A1, HNRNPUL2, MKS1, CFI, ZNF837, ARHGEF10L, TTC4, PUS1, ZNF101, ANGPTL4, CP, LEPROT, SERPINA12, COL9A3, RHBG, GTF2H5, SERPINA4,
PCYT2, SLC22A3, MEGF6, SEMA4G, FERMT1, MVD, MIX23, IKBKG, ACOX3, EXO5, TRIM14, PGC, DEMA1, ATP2B4, TTC6, ISOC1, PUS10, CDAN1, MYD88, MRPL54, PACRGL, CHST14, SERPINA9, KIAA0319L, HPS6,
WDR13, DENND11, BOK, PHKA1, RCCD1, OARD1, DLC1, ABHD14B, ADGRG5, POLR2A, DMTN, GPER1, KAT5, WDR18, EXOSC8, NDUFS2, VWCE, ZNF500, TMED1, RIOX2, TTC8, STRADA, TRIM65, SORCS2, MAD2L1,
TMEM42, RCN1, TACR1, MRPL16, GATM, MPZ, PGGT1B, EEF2KMT, RNPEP, VPS39, SLC6A4, SLC20A2, FBXW8, QTRT1, VSIG10, SAA4, CTNND1, PRNP, LBP, HDHD2, ANKRD65, HSD17B8, FAHD2A, CYB561A3, APRT,
POLM, PPCDC, RORC, PRKAR1B, SLC38A3, PIGW, SIRT3, ACY1, AGXT, DERA, ACSM2A, SH2D4A, OMA1, GEMIN4, FAM20A, PSMD5, SMG9, HPS4, CINP, APOL6, GATD1, FHIP2B, RAD51D, AP5S1, MCRS1,
KAT14, RFT1, BTBD2, JMJD4, DGLUCY, ALKBH4, CRAT, AOX1, GLT8D1, PSMB10, SH3D19, COQ5, THYN1, ZFYVE9, ASAH2, JMJD8, PARP3, ZNF7, FCGRT, ZBTB1, HIRIP3, RABGGTA, PCIF1, LRP11, HOXA3,
ST20-MTHFS, KLHL14, C11orf68, APOL1, U2AF1L4, C1GALT1C1L, PCED1A, CYP4F3, GJC2, ITFG2, RNASEH2B, DHCR7, CRTC1, LRP5, TMEM184A, RNF31, TTC19, SLC25A19, KPTN, TELO2, AGK, TTC27, LMTK1, PLA2G6, OR2I1,
HMGN2, COQ7, GINS1, CFB, SRSF7, ATIC, C1orf50, TMEM43, MYOM3, CEBPA, IFNGR2, CD302, INCA1, TXNIP, SH3BP2, SHROOM1, ZBED3, ALDH1L2, HEMK2, RWDD3, TRIM66, ECH1, CHMP6, EXOC7, DIMT1,
ZNF649, SHISA5, CDK9, ZNF784, SERGEF, WARS2, SLC26A1, HMGB1, JRK, ACTR1B, PACSIN3, ING3, IGDCC3, DMKN, NEMP2, COG8, NLRP4, ZNF714, SLC9A3, PTP4A3, NUDT1, TEF, SNUPN, NUP37, COA5,
TLCD3A, ABCG5, THPO, ZNF839, SNX17, COG1, ANXA2, SYDE1, ARMC6, FAM20C, MAOB, UBE2D4, SRSF6, PTK2B, MRPS25, TKFC, METTL25, TMEM278, FAIM, ALDH5A1, SNRK, GDF7, HIPK2, MYORG, FIZ1,
C12orf76, STK39, MTAP, ACOX1, HADH, RAD51, COIL, ZNF497, HIBADH, NEU4, NSMCE1, ERMAP, COQ4, ENTPD5, ATXN7L1, SPTLC3, DCAKD, C19orf44, THOC6, ABHD10, SLC16A6, PLEKHB1, SLC25A1, VSIG2, RPAP1,
HMGCL, HERC6, SENP8, SHPK, NGEF, ANKMY1, HGH1, CEBPD, SFI1, EEF2K, DESI2, TUBG2, SMARCAL1, C8orf82, MND1, RBM10, ZNF691, TGFBR3, HNF1A, SERPINF1, ZNF764, TTI1, CCDC61, CUTC, RHNO1,
PEF1, NUF2, FBXL5, SYN3, DIS3L, METTL1, ZNF543, PPP6R2, FN3K, TARBP1, COA7, C2orf68, STRIP1, ZNF280D, CTDSP1, IFI35, TIMM23B, MED29, HMGB3, USP40, TIGD2, TMEM216, NFU1, ZNF385B, VAV2,
HMMR, DET1, PATZ1, LBX2, ZNF684, HMGA2, MBLAC2, FBLN7, NAXE, NDUFAF8, GUCD1, ARL14EP, CHDH, TMTC4, CC2D2A, TIMMDC1, VPS28, MAMDC4, DTD2, CAMKK2, HDHD3, CDCA3, SLURP2, NIPSNAP3A, EDN1,
CCDC200, FAH, H4C15, OR4F21, NDUFA7, RWDD2A, DENND6A, ADSL, RPTOR, TOR3A, APOA1, NDUFB2, BICRAL, MIXL1, ACAA1, RAB42, ARFGAP2, VAMP5, HBQ1, AFG3L2, FPGS, FAM149B1, HSBP1L1, TGM2, TNK1,
PEX19, MLST8, SPG11, ALDH1B1, SLC9A8, MIDN, CYP4F2, FAHD1, LSM6, STN1, ANPEP, ACSM2B, UBA7, ZNF217, C1RL, NUP210, NIPSNAP1, WDR4, SMAD1, ODAM, ZNF772, MLXIPL, SUMF1, SERPINA10, NUPR1,
IPO9, FGB, LHPP, GSDMD, ANAPC1, TFF3, ANP32B, PGLS, DRG2, TFCP2, ABHD14A, DEPDC1, TMEM177, KIF12, TUBGCP3, HAMP, DUT, DDX42, MOCS3, MRPL49, ABCD4, PAX8, TRIP13, YDJC, TUBB4B,
GSTA4, CKAP2L, B3GALT9, DNAJC14, NOTUM, GAS7, KICS2, RNPEPL1, PPA2, SLC13A5, LOXL4, THTPA, MMAB, EPHX2, REXO5, UNC5CL, GSDME, ZNF160, ZMYND11, NAAA, DTWD1, MECR, TAX1BP3, GJB1, DNAJC30,
SERPINE1, CUL7, STAT5B, TEDC1, CHST13, ARSI, ZNF3, PLLP, INTS9, PCYT1B, FBXO6, EIF4EBP1, MTHFSD, MRPL15, SHMT1, HPN, SNX21, MRPL17, FADS2, LRG1, NADK, PPCS, PIGY, POLR2M, LRSAM1,
STAT6, DHRS2, PNCK, MANEAL, OXLD1, IL17D, MED16, CD68, DEPP1, SLPI, SLC22A7, PYCR2, LARS2, TMEM181, TINF2, KNL1, MX2, CHRNB1, TOMM40L, UNC13D, AIRIM, PROC, CYP3A43, AKAP10, RABEP2,
FUT1, EXOC3L4, ZC3HC1, ZHX2, PNPO, BRD3, CYP21A2, LARS1, TRIM56, GSTA1, CLDN14, HLCS, NCOA2, SLC43A1, SLC47A1, DNAJC22, POLD2, GNG5, MRPL1, CTDSPL, TBC1D5, ADCK1, ESPN, CCN2, EFCAB11,
VPS33A, MBL2, EPC1, TMBIM4, KAT2A, CEBPZOS, DYRK1B, CYP8B1, MUC5B, NR1H2, IGFALS, PHF2, SMARCB1, MED12, ZC3H7A, TP53I3, ARVCF, NFE2, PBX2, CCNA2, HMGCR, FGL1, SERPINB1, GTF2H2C, BCAT2,
HSD3B7, ARFRP1, NUDCD3, ACSM5, PPP1R3G, SLC6A14, PTGR2, FUS, PARP10, SCMH1, ZNF414, HEATR6, C8B, C1QTNF6, WDR77, SLC22A9, DHRS4L2, TM9SF1, PARVA, RBP4, TFAP4, CTCF, ENOSF1, SELENOH, DUSP12,
PARP9, CLDN2, BABAM2, PAM16, JMJD7-PLA2G4B, TNFRSF1A, TMEM94, SPHK1, AKAP1, CRYZL2P-SEC16B, MUS81, CDCA7, COQ6, SCNN1D, TMEM143, TRAIP, XRCC4, C2orf72, CREB3L4, IBA57, NPRL3, XPC, L3MBTL4, TJP2, COCH,
CYREN, OR10Q1, TSR1, ASF1B, ZNF678, DCPS, SLC2A4RG, NANOS1, MOGAT2, NPC1L1, HNRNPH3, IFT38, CHCHD4, POLR1G, ACP6, HAL, FANCD2, RMND5B, NMI, ENC1, UFSP1, CNTNAP1, ACSL3, EPX, POLR1B,
SWSAP1, RPIA, KAZALD1, PHYHD1, DDX59, SPAM1, RABL6, JAK3, FTCDNL1, SAYSD1, BET1L, GLE1, USP27X, TMCO6, TMEM106A, NR5A1, C11orf98, ZBTB42, DDX56, HOMEZ, UNG, ZNF747, VPS11, CSF3R, SKIC2,
RUMY4, C22orf39, NIPAL2, PFAS, IL6R, LRRC41, B4GALT7, FAM234A, C11orf71, KRABD4, IL1R1, CLNS1A, EXOSC2, MRPS16, PIGB, NUCKS1, SLC30A10, ITPRIPL2, KANK1, NISCH, IL1RN, SULT1C4, PRMT3, ZNF740, OCRL,
PEX10, ANGPTL1, SORBS3, KCTD15, ZBTB32, PCOLCE2, RHOBTB1, FGG, NSUN4, ZNF428, ENPP7, DHX58, CYP20A1, TNFSF14, POU2AF3, MUTYH, MTMR1, DCAF8, IL13RA1, CCNB2, DTX3L, GTPBP6, PAAF1, L3HYPDH, NDUFA2,
DGKK, AFMID, KLHDC2, PHPT1, CCDC97, SNX22, MOGAT3, CHKB, TRIM47, BAX, EMILIN2, TACC1, SLA2, ATP5MF-PTCD1, PARS2, QTGAL, ACSM3, LIN9, MANBAL, NCDN, ESRP2, SERPIND1, CISH, BCL2L13, RAD52,
TRIOBP, SLC25A15, PROZ, CENPV, ZC3HAV1L, ACYP2, TUBE1, ZFP30, SNTB1, GLOD4, TAS2R31, SMYD5, ANAPC7, SPG7, SUCLG2, NR1H3, PRELID3A, NUDT3, VIPAS39, FRAT1, PHYH, MYBPHL, NME6, ANP32A, TPCN2,
OGFOD3, ARHGEF16, ACTA2, SPDL1, PLEKHJ1, ECHDC2, TMEM53, SNX33, GSTZ1, FTCD, PRR22, ULK3, MTG1, RPRD1B, CPPED1, DENND4B, TRMT5, PBDC1, HEXIM2, TIMELESS, KLHL27, RPH3AL, ATP9A, GSTK1, NLRX1,
RAPGEFL1, MTCH2, PGAP3, SPATA25, TCEA3, PDHB, HEXD, RNF207, ZNF133, CSTF2T, ING5, KRABD5, NEK6, TRMT2B, GNE, UBTF, SHARPIN, ARHGEF40, ZNF32, IGF2, ADAMTS2, ARMC5, CFAP97, MATN3, YARS1,
NRSN2, EZH1, CNDP2, SUGCT, PDK2, BSN, POLR2I, NUDT8, RPP40, ACOD1, PRMT6, CRYBG1, UBE2Z, ZNF362, APPL2, CRLS1, MTARC2, TOE1, RTL10, PSMA7, SNRNP35, MAN2C1, ANKRD16, NUTM2D, STAMBP,
FDXACB1, TAPBPL, CCDC71, TMA16, PIGV, ADH6, STAT5A, LEAP2, MYOM1, ATRIP, TTLL4, CHCHD5, CHTF8, GEN1, CAMK2N1, PNMA6A, PMF1-BGLAP, MCM5, CDK1, CTPS1, FASTKD2, TMEM37, TNFSF10, TMEM254, CRACR2B,
ERBB2, LTBR, SLCO2B1, ALDH4A1, SLC9B2, PTPRA, FZD4, SREBF2, USP4, TMEM44, LAD1, VPS52, TRMT61A, DHODH, EHHADH, METAP1D, SACK1H, SAMD10, UBE3B, PCK2, SOCS1, PRPF40B, TLCD1, C5orf34, SOCS3,
UCKL1, PLA2G2A, UQCC2, SLC35B2, CNTNAP3B, SORBS2, TAF15, DHX35
